Cinacalcet_CHP-212
Homo sapiens, Harmonizome dataset Tahoe Therapeutics Tahoe 100M Perturbation Atlas

Cinacalcet perturbation in CHP-212 cell line (Tahoe Therapeutics)

Set type: drug perturbation
Association: gene-drug perturbation associations by differential expression of gene following drug perturbation
Measurement: gene expression by RNA-seq

Increased expression (100):
VCL, FMN1, LSAMP, MEIS2, EXT1, DDX1, PTPRD, ZSWIM6, VMP1, BCAS3, TLE4, LPIN1, SYT1, LGR5, PLPP1, KLHL13, DST, FNDC3A, ZBTB20, GLCCI1, TRIB2, RNF213, TPM1, NRG1, LPP,
AKT3, HNRNPC, TPST1, AUTS2, PLAT, GBE1, SMYD3, HNRNPA2B1, TCF7L2, DDX5, SLIT2, ANTXR1, DSCAM, PRKCA, FNDC3B, THBS1, THSD4, MBNL2, NALF1, EEF2, MSI2, LRBA, SDK1, ANKRD17, ADAMTS1,
UBR5, HIF1A, SPTBN1, MAN1A1, MYO6, HIVEP2, GREM2, TTC17, CD55, ZFC3H1, HSP90AB1, MED13, FOXO3, STK38L, LRFN5, RBMS3, RPTOR, ADAR, CACNA2D1, ST6GALNAC3, ROBO2, MED13L, UNC5C, PHF3, TANC1,
TCF12, DGKH, ARHGAP5, FRMD4A, STAT3, NRIP1, CENPF, ARID5B, ADARB1, COL3A1, CPED1, PDE10A, PDZRN3, ASPM, KCNT2, KLF7, NBEA, PSD3, IMMP2L, ASCC3, PBX1, DPH6, HSPA8, MYCN, RAD51B

Decreased expression (100):
IGF2, PTMA, GAPDH, FTL, RPS6, PABPC1, TMSB10, RPL19, VIM, GDF15, RPL23, RPL35A, NDRG1, RPS3, RTN4, RPL34, RPLP1, ZNF292, TPT1, STC1, RPS19, CEMIP, NAMPT, RPS12, RPS8,
HMGA1, CTNNA1, SCD, PKM, MAP1B, RPS24, DSTN, RACK1, RPL38, RPL18, RPS14, RPL10A, RPL35, RPL36, IGFBP3, RPS27A, MEF2A, SLC25A37, TAF1D, PHLDA1, VDAC1, ALCAM, GARS1, MAML2, RNF145,
GALP, RPLP2, SPARC, COPA, ADM, KDM5B, P4HB, PIAS2, IGFBP4, SOX4, RPS29, MTSS2, ZFP36L1, IER3, RPL27, ENO1, SCG2, PA2G4, LGALS3, TOMM20, RIOK3, S100A9, CBX1, FTH1, LMNA,
TNIP1, EIF4A1, S100A6, HLA-A, PDIA3, RPS17, RAB6A, CALM2, ADNP, B2M, GNL3, RPL13A, NPTX1, PLIN2, ZNF148, GOLGA4, RPL37A, LIMCH1, GNAS, TIMP1, LAMB1, RARA, PIK3C2A, RPS25, HERPUD1
